Set: CRCGN013_HEPG2_24H:M01
Species: Homo sapiens
Database: Harmonizome dataset Carcinogenome Chemical Perturbation Carcinogenicity Signatures
Description: isopropanol 42.4 um perturbation at 24 h in HEPG2 (Carcinogenome)
Set type: small molecule perturbation
Association: gene-small molecule perturbation associations by differential expression of gene following small molecule perturbation
Measurement: gene expression by L1000 assay

Increased expression (22):
- PPARG (peroxisome proliferator activated receptor gamma)
- RPL39L (ribosomal protein L39 like)
- PROS1 (protein S)
- NUDT9 (nudix hydrolase 9)
- C2CD2 (C2 calcium dependent domain containing 2)
- MAP7 (microtubule associated protein 7)
- LRP10 (LDL receptor related protein 10)
- KIF5C (kinesin family member 5C)
- CDC45 (cell division cycle 45)
- NUP133 (nucleoporin 133)
- IKBKE (inhibitor of nuclear factor kappa B kinase subunit epsilon)
- DIPK1A (divergent protein kinase domain 1A)
- FOS (Fos proto-oncogene, AP-1 transcription factor subunit)
- SAC3D1 (SAC3 domain containing 1)
- GSTZ1 (glutathione S-transferase zeta 1)
- RRS1 (regulator of ribosome synthesis 1)
- DNAJC15 (DnaJ heat shock protein family (Hsp40) member C15)
- PHKA1 (phosphorylase kinase regulatory subunit alpha 1)
- DHCR24 (24-dehydrocholesterol reductase)
- PRR7 (proline rich 7, synaptic)
- DDX42 (DEAD-box helicase 42)
- KMT5B (lysine methyltransferase 5B)

Decreased expression (22):
TNIP1, NT5DC2, KDM3A, VAT1, ZNF586, CDC20, HSD17B11, CCP110, GNAS, SLC7A5, PPP2R5E, MAP4K4, SLC35F2, ZMIZ1, SUPV3L1, DCK, COG4, CD58, OXA1L, WDR7, EGF, GRB7
